Organism: Homo sapiens
Source: Harmonizome dataset NIBR DRUG-seq U2OS MoA Box Gene Expression Profiles
Set type: drug perturbation
Association: gene-drug perturbation associations by differential expression of gene following drug perturbation
Measurement: gene expression by RNA-seq

Increased expression (7):
- RHOG (ras homolog family member G)
- MYL6 (myosin light chain 6)
- TRAPPC1 (trafficking protein particle complex subunit 1)
- IFI27L2 (interferon alpha inducible protein 27 like 2)
- HRNR (hornerin)
- RTBDN (retbindin)
- THOC6 (THO complex subunit 6)

Decreased expression (74):
TMSB10, KCNK1, SRFBP1, PIGC, BRF1, JPT1, RPL11, SEC22A, YTHDF3, GINS2, ERH, BCL11B, RPL26, RPL32, MRPL30, RAB32, NME1-NME2, TMEM98, TXNL4A, COX14, ZMPSTE24, GSE1, FUNDC1, RSU1, CYCS,
SMAD1, CRYBG2, FTH1, SLC25A3, SWI5, RPS3A, GCLM, HSPD1, BTN3A3, RPS4X, DHDDS, VTI1A, POLR2K, ZC3H15, PFN2, CALM2, RPS17, RPL23, UQCR10, SBDS, UQCRH, ABHD17B, GDF9, RNF115, UQCRB,
XAGE1A, DCTN5, TIMM8B, PSMG3, PMAIP1, UBA52, EEF1A1, VAMP1, PXMP2, CLPTM1L, STMN1, ITGAV, VBP1, SMG1, CCT2, EID2, KPNA2, GPN1, GLIPR2, RRP36, THOC1, MRPL41, SNRPD3, POLE4

Gene set: AF-01-FE42_1uM
Dose=1uM, 5-ethoxy-N,N-dipropyl-3,4-dihydro-2H-thiochromen-3-amine, 5-HT1A Receptor Agonists targeting HTR1A (Novartis, 10336715)
Link: https://pubchem.ncbi.nlm.nih.gov/compound/10336715
